Gene list: BX 912
Species: Homo sapiens
Database: Harmonizome dataset DeepCoverMOA Drug Mechanisms of Action
Link: https://pubchem.ncbi.nlm.nih.gov/compound/11754511
Set type: drug perturbation
Association: gene-small molecule associations by differential expression of gene following small molecule perturbation
Measurement: protein expression by mass spectrometry

High expression (99):
NR4A2, NR4A1, TP53, CYP24A1, SBSN, PDCD4, PIP, AZGP1, MDM2, GDF15, CD55, NR3C1, DUSP4, LIPH, AREG, TSPAN3, TACSTD2, SERPINE2, ISG15, CDKN1A, CLK1, FGFBP1, PLIN2, FBXL6, PDLIM3,
GPRC5A, CEMIP, ICAM1, PLEKHA2, TTC14, COQ8A, FBXL8, C4BPA, TNFAIP3, TAF1D, KIAA0232, LMO7, COL14A1, PTPRU, VGF, AP1S2, ABLIM2, NHS, AHR, LETMD1, CCNQ, MKNK2, DPP4, CCN2, ARG2,
SLC7A11, CNTNAP3, FOXO1, ADCY10, MISP3, SESN1, GSS, FAS, MAP4, OPTN, ULBP1, VTN, CCDC158, ORC1, RNASE4, NCKAP5L, SLC26A11, NT5E, SCARB2, FN1, CD63, DLG5, SKIL, FGB, MPZL2,
MMP14, LMBRD1, ZNF268, DAP, IRF6, SLC30A6, PLAUR, PLEC, SIVA1, PRG4, RBL2, OTX1, MKRN4P, IFRD1, CMPK2, IKBIP, RREB1, RHBDD1, PLAU, KLF4, TIMP3, CDC37, MAST2, MYO1E

Low expression (100):
- SOX4 (SRY-box transcription factor 4)
- WSB2 (WD repeat and SOCS box containing 2)
- CCDC88A (coiled-coil and HOOK domain protein 88A)
- SPC24 (SPC24 component of NDC80 kinetochore complex)
- SLC19A2 (solute carrier family 19 member 2)
- FAM193B (family with sequence similarity 193 member B)
- RRM2 (ribonucleotide reductase regulatory subunit M2)
- CDC6 (cell division cycle 6)
- TNFRSF12A (TNF receptor superfamily member 12A)
- PCLAF (PCNA clamp associated factor)
- HAS3 (hyaluronan synthase 3)
- LSM11 (LSM11, U7 small nuclear RNA associated)
- NES (nestin)
- ODC1 (ornithine decarboxylase 1)
- CADPS2 (calcium dependent secretion activator 2)
- ZRANB1 (zinc finger RANBP2-type containing 1)
- HMGCR (3-hydroxy-3-methylglutaryl-CoA reductase)
- FBXO5 (F-box protein 5)
- SLC26A2 (solute carrier family 26 member 2)
- CEP72 (centrosomal protein 72)
- HPCAL4 (hippocalcin like 4)
- TK1 (thymidine kinase 1)
- ANO8 (anoctamin 8)
- F3 (coagulation factor III, tissue factor)
- CDC20 (cell division cycle 20)
- BCAR3 (BCAR3 adaptor protein, NSP family member)
- UBE2C (ubiquitin conjugating enzyme E2 C)
- ARHGEF39 (Rho guanine nucleotide exchange factor 39)
- MT1L (metallothionein 1L (pseudogene))
- CUEDC2 (CUE domain containing 2)
- ZNF189 (zinc finger protein 189)
- ERCC8 (ERCC excision repair 8, CSA ubiquitin ligase complex subunit)
- ATAD2 (ATPase family AAA domain containing 2)
- TIGD5 (tigger transposable element derived 5)
- CARD10 (caspase recruitment domain family member 10)
- RPS6KA4 (ribosomal protein S6 kinase A4)
- CEP55 (centrosomal protein 55)
- DOK1 (docking protein 1)
- TSC22D2 (TSC22 domain family member 2)
- GLMP (glycosylated lysosomal membrane protein)
- USP37 (ubiquitin specific peptidase 37)
- UGCG (UDP-glucose ceramide glucosyltransferase)
- TIMM8B (translocase of inner mitochondrial membrane 8 homolog B)
- MCM10 (minichromosome maintenance 10 replication initiation factor)
- MT2A (metallothionein 2A)
- GCAT (glycine C-acetyltransferase)
- SLC2A4RG (SLC2A4 regulator)
- RHOBTB3 (Rho related BTB domain containing 3)
- CBX2 (chromobox 2)
- FDFT1 (farnesyl-diphosphate farnesyltransferase 1)
- B4GALT5 (beta-1,4-galactosyltransferase 5)
- PROCR (protein C receptor)
- CABLES2 (Cdk5 and Abl enzyme substrate 2)
- H3C1 (H3 clustered histone 1)
- ESCO2 (establishment of sister chromatid cohesion N-acetyltransferase 2)
- SCD (stearoyl-CoA desaturase)
- CDCA7 (cell division cycle associated 7)
- KLK6 (kallikrein related peptidase 6)
- CBLC (Cbl proto-oncogene C)
- LIPE (lipase E, hormone sensitive type)
- MMACHC (metabolism of cobalamin associated C)
- ZC3H10 (zinc finger CCCH-type containing 10)
- INPP5J (inositol polyphosphate-5-phosphatase J)
- SLC1A3 (solute carrier family 1 member 3)
- GMNN (geminin DNA replication inhibitor)
- LDLR (low density lipoprotein receptor)
- CRIM1 (cysteine rich transmembrane BMP regulator 1)
- TYRO3 (TYRO3 protein tyrosine kinase)
- PSRC1 (proline and serine rich coiled-coil 1)
- NLGN2 (neuroligin 2)
- AKAP11 (A-kinase anchoring protein 11)
- CDK4 (cyclin dependent kinase 4)
- C2CD3 (C2 domain containing 3 centriole elongation regulator)
- TNFRSF1A (TNF receptor superfamily member 1A)
- BCKDK (branched chain keto acid dehydrogenase kinase)
- SLC20A1 (solute carrier family 20 member 1)
- NAV3 (neuron navigator 3)
- DUOX1 (dual oxidase 1)
- WEE1 (WEE1 G2 checkpoint kinase)
- ENTPD4 (ectonucleoside triphosphate diphosphohydrolase 4)
- TTLL4 (tubulin tyrosine ligase like 4)
- ZNF557 (zinc finger protein 557)
- RNF145 (ring finger protein 145)
- LRR1 (leucine rich repeat protein 1)
- ZCCHC2 (zinc finger CCHC-type containing 2)
- KLHL21 (kelch like family member 21)
- TPGS2 (tubulin polyglutamylase complex subunit 2)
- DNAJB5 (DnaJ heat shock protein family (Hsp40) member B5)
- CCNF (cyclin F)
- UBE2S (ubiquitin conjugating enzyme E2 S)
- RESF1 (retroelement silencing factor 1)
- BICD1 (BICD cargo adaptor 1)
- WBP2 (WW domain binding protein 2)
- CPAP (centrosome assembly and centriole elongation protein)
- EHF (ETS homologous factor)
- AMD1 (adenosylmethionine decarboxylase 1)
- WDR54 (WD repeat domain 54)
- MALT1 (MALT1 paracaspase)
- TRPT1 (tRNA phosphotransferase 1)
- CCDC97 (coiled-coil domain containing 97)
